Organism: Homo sapiens
Source: Harmonizome dataset Carcinogenome Chemical Perturbation Carcinogenicity Signatures
Set type: small molecule perturbation
Association: gene-small molecule perturbation associations by differential expression of gene following small molecule perturbation
Measurement: gene expression by L1000 assay

Increased expression (12):
EDEM1, GFOD1, FPGS, MAPK9, USP7, RPL39L, TSEN2, PSMD2, RPS6KA1, ID3, F2R, HJURP

Decreased expression (7):
PUF60 S100A8 CREG1 KRT14 DEPTOR IL22RA1 MINDY1

Gene list: CRCGN015_MCF10A_48H:H17
2-(chloromethyl)pyridine.hcl 33.15 um perturbation at 48 h in MCF10A (Carcinogenome)
